# CPC014 MCF7 6H-BRD-K99616396-10.0

Organism: Homo sapiens
Source: Enrichr library LINCS L1000 Chem Pert
Set type: genes differentially expressed after treatment with a drug or compound
Resource: https://clue.io/

Up-regulated or higher (11):
ADSL, ADH5, HEMK1, FAM149B1, CLDN7, DHRS12, CFH, CTRB2, AMDHD2, KRT31, CCDC30

Down-regulated or lower (10):
ADAMTSL3, ARL4C, ASGR1, ATG9A, BABAM2, BRD3OS, CCNC, CREB3L1, POLE2, TUBB6
